Gene set: CPC006 PL21 6H-niclosamide-10.0
Species: Homo sapiens
Database: Enrichr library LINCS L1000 Chem Pert
Set type: genes differentially expressed after treatment with a drug or compound
Resource: https://clue.io/

Up-regulated or higher (143):
ZNF10, CD55, TBC1D1, EIF1AX, CACNG5, ANKRD10, ZWINT, DBH, BATF, ZXDB, NOP14-AS1, REEP4, TAF1A, ITIH3, ZWILCH, IL16, LSM14A, REG1CP, IL22RA1, ATP1B2, KRT10, NOTCH1, CRIM1, PMAIP1, MARS1,
SEC22B, DPF2, CCDC91, COL2A1, TRIM13, EPHX2, CAPRIN1, CDADC1, COPS7A, KIRREL1, NRIP2, AK2, AMDHD2, GPR137, NAXD, BLK, DICER1, RREB1, CLN5, CEP72, WASHC3, PMP22, CLPX, CCHCR1, RAD50,
IGHM, NPAS2, ITGB3, FLRT3, BAHCC1, RTN3, HIGD1B, KCND3, RPA1, DLEC1, CCND2, ADRA2A, HBB, FAM13B, AASS, CAST, NR2F6, ESR1, FAIM, BRD3OS, ARHGAP33, ASB4, ODR4, SMG7-AS1, ARID5B,
CCL25, ZXDC, AURKA, CLIP1, PMPCA, ATXN10, GLP2R, ANXA2P1, FNDC4, CACNG4, HNF4G, ZNF83, SOX11, CLDN7, NQO2, IRS4, WASHC4, DSG2, PPID, CA12, ZNF821, EPS8, ALDH4A1, EI24, ABHD6,
TAF4, XK, ABCC9, CRLF3, ACO2, CHD7, NPEPL1, CHRDL1, RARB, WSB2, PNP, CELF3, CYP2A7, H2BC4, LAP3, C5, INPP5B, DEFB1, CDC27, ANXA2P2, DDX28, ARHGAP28, HIGD2A, FOXJ3, ODAD2,
NUSAP1, FLT1, HCRT, NPBWR2, TM9SF1, CEP104, FBXL12, PNLIPRP2, CCDC25, NRIP3, ITGB1, ST3GAL6, CREBBP, NR0B2, TAF6, ATG12, NPAS1, ADH5

Down-regulated or lower (59):
- ITFG1 (integrin alpha FG-GAP repeat containing 1)
- SMNDC1 (survival motor neuron domain containing 1)
- CHEK2 (checkpoint kinase 2)
- GNA12 (G protein subunit alpha 12)
- BDH1 (3-hydroxybutyrate dehydrogenase 1)
- ENPP1 (ectonucleotide pyrophosphatase/phosphodiesterase 1)
- NCK2 (NCK adaptor protein 2)
- PTK2 (protein tyrosine kinase 2)
- DEPDC1 (DEP domain containing 1)
- F3 (coagulation factor III, tissue factor)
- EDEM3 (ER degradation enhancing alpha-mannosidase like protein 3)
- SESN1 (sestrin 1)
- C6orf62 (chromosome 6 open reading frame 62)
- ERBB2 (erb-b2 receptor tyrosine kinase 2)
- MALT1 (MALT1 paracaspase)
- NPEPL1 (aminopeptidase like 1)
- TIMM9 (translocase of inner mitochondrial membrane 9)
- NGRN (neugrin, neurite outgrowth associated)
- CYP11B1 (cytochrome P450 family 11 subfamily B member 1)
- PPIL2 (peptidylprolyl isomerase like 2)
- ASS1 (argininosuccinate synthase 1)
- AHSG (alpha 2-HS glycoprotein)
- ACAA1 (acetyl-CoA acyltransferase 1)
- GOSR1 (golgi SNAP receptor complex member 1)
- CORIN (corin, serine peptidase)
- EPOR (erythropoietin receptor)
- AP3D1 (adaptor related protein complex 3 subunit delta 1)
- CCND3 (cyclin D3)
- TP53BP2 (tumor protein p53 binding protein 2)
- MARCKS (myristoylated alanine rich protein kinase C substrate)
- CRYZL1 (crystallin zeta like 1)
- KDSR (3-ketodihydrosphingosine reductase)
- CYP2A7P1 (cytochrome P450 family 2 subfamily A member 7 pseudogene 1)
- CALM1 (calmodulin 1)
- CHL1 (cell adhesion molecule L1 like)
- SIRAL2 (SIR2 antiphage like 2)
- EGFR (epidermal growth factor receptor)
- NRAS (NRAS proto-oncogene, GTPase)
- BCLAF1 (BCL2 associated transcription factor 1)
- H2BC8 (H2B clustered histone 8)
- ASIC2 (acid sensing ion channel subunit 2)
- XBP1 (X-box binding protein 1)
- ARHGAP25 (Rho GTPase activating protein 25)
- GRN (granulin precursor)
- GCAT (glycine C-acetyltransferase)
- FBXO38 (F-box protein 38)
- PLPP1 (phospholipid phosphatase 1)
- DHPS (deoxyhypusine synthase)
- AHSA1 (activator of HSP90 ATPase activity 1)
- AP1M2 (adaptor related protein complex 1 subunit mu 2)
- ABCE1 (ATP binding cassette subfamily E member 1)
- HTR5A (5-hydroxytryptamine receptor 5A)
- BCR (BCR activator of RhoGEF and GTPase)
- GINS3 (GINS complex subunit 3)
- CD320 (CD320 molecule)
- AOX1 (aldehyde oxidase 1)
- PTMA (prothymosin alpha)
- HMBS (hydroxymethylbilane synthase)
- COG7 (component of oligomeric golgi complex 7)
